Commensal Constantly Central Nervous GSE62710 1
Mus musculus, Enrichr library RNAseq Automatic GEO Signatures Mouse

Study: GSE62710
Set type: genes differentially expressed between conditions of a GEO RNA-seq study

Up-regulated or higher (250):
C1qa, Stox2, Grn, Naa10, Sars1, Gm4149, Mgat1, Khk, Gba1, Map3k1, Pbxip1, Ndufa6, Rps24, Tmed1, Ndufa3, Abi3, Scand1, Rps10, Rpl22, Ctsa, Chid1, Esyt1, Rhob, Notch4, Wdr38,
Rpl21, Rpsa, Tecr, Rps29, Bsg, Rpl24, Cndp2, Efhd2, Pnpla2, Hsp90ab1, Uba52rt, Gtf2a1, Bin1, Ddit4, RP23-296K6.1, Ltbr, Smarcd3, Arl11, Arpc1b, Tomm22, Rps9, Vsir, Spi1, Cited2, Arl4c,
Rpl12, Rela, Serpine2, Rpl13a, Nedd8, Rpl37rt, Zbtb7b, Plxdc1, Rps8, Rps7, Uqcrq, Rpl8, Ap2a1, Degs2, Nsrp1, Tmem132a, Cox8a, Eif5a, Rad9b, Drap1, Npffr1, Rps5, Cyba, Vav1, Trir,
Mboat7, Ube2l3, Rplp0, Rpl29, Elovl1, Entpd1, Lrrc3, Chst12, Rpl37a, Aup1, Gm20605, Phgdh, Psap, Rpl18, Csk, H2-Oa, Rplp1, Irf2bp1, Calb1, Ldhb, Wdr17, Ergic3, Tmem176a, Ahsa1, Snd1,
Rpl14, Ndufa2, Slc38a12, Zfp628, Fhl3, Pcdhga8, Fkbp2, Hspa8, Purb, Csf1r, Rplp2, Slc15a3, Zfp691, Pon2, Syngr2, Rpl37, Ctsb, Ftl1, Gm2a, Cnpy3, Gm9843, Tgfb1, Capns1, Plau, Rnf149,
Eif3d, Ier3ip1, Gpx4, Fdx2, Rpl27a, Cd68, Slc75a1, Erp29, Klhl32, Rbm47, Ubxn11, Gpsm3, Ctsd, Tsc22d3, Cdk2ap2, Sorl1, Cox6b1, Pfdn2, Trem2, Rpl11, Ptcd2, Rpl23a, Sirpa, Rps20, 2200002D01Rik,
Retsat, Cdk9, Tex261, C1qc, Tmem119, Exosc5, Plekho1, Rrp7a, Pmepa1, Nfkbia, Fis1, Sf3a2, Clptm1, Hcls1, Cep85, Crybb1, Brd2, Rpl23, Rps23, Rpl28, Nfic, Uqcrfs1, Sult1a1, Selplg, Rnasek,
Cebpa, Tkt, Spr, Mapkapk2, H2aj, Dnajb1, Kdm6b, Fbxw8, Eif3j1, Wdr43, Ogfrl1, Mark2, Rpl36al, Arpp19, Arhgdia, Rps21, Tspan4, Rpl27-ps3, Zbtb7a, Fkbp4, Rps26, Grina, H2ac7, Rpl38, Rtf1,
Rabac1, Lmo4, Gaa, Dhrs3, Ucp2, Dpm3, Ddx54, H2-DMa, Tfeb, Rpl6, Akt1, Lrp10, Edf1, Eef2, Prpf19, Grtp1, Atp5me, Mafb, Atp5f1d, Ajm1, Fscn1, Rpl36, Bax, Arf5, Erf,
Rpl18a, C5ar1, 1600014C10Rik, Serbp1, Itgb5, Ctsz, Rps19, Pld3, Ninj1, Prmt2ip, B3gnt8, Lamtor4, Samd11, Tfip11, Ypel3, Rpl26, Apoe, Vamp8, Rpn1, Rps15, Tnfsf12, Eif1ad, Iqgap1, Eef1g, Phkg1

Down-regulated or lower (250):
Mettl3, Zhx3, Csmd3, Bend6, Tmcc1, Btg3, Mtcl2, Anapc1, Slc25a37, mt-Nd1, Cgref1, Slc12a2, Plekhb2, Jarid2, Casp8, Gm21244, Arhgap45, Dop1a, Herc2, Zfp488, Nlrp1b, Numb, Cdc42, Cd180, Tmem131l,
Nubpl, Cars2, Hhat, Cecr2, Ccl12, Tardbp, Ifi27, Hpgds, Hltf, Tra2a, Ero1b, Snrnp70, Tulp1, Mast4, Cyth3, Rb1, Usp11, Atg16l2, Senp7, Fry, Fli1, AC149090.1, Asph, Lyst, Dock2,
Brd8, Itgav, Ccl25, Gm9964, Pld1, Slc38a6, Dock7, H2-T24, Scaper, Plcb2, Ankrd44, Zc3h7a, Gm14296, Utp14a, Ahctf1, Snx29, Fgd4, Cul4a, B2m, Ivns1abp, Mdm4, Ywhaz, Pbld2, Frmd4b, Strada,
Ocrl, Pdhx, Nif3l1, Nbea, Gm9794, Gm43213, Qki, Insr, Nbeal1, Fchsd2, Lamtor3l, Psg16, Zfp280c, Cep135, Nav2, Upk1b, Nopchap1, GM9864, Rufy2, Nos1ap, Ppp1r9a, Gramd4, Agtpbp1, Gmeb1, Bltp1,
Fam91a1, Runx2, Elmo1, Ankhd1, Tmem72, Gm42669, Krit1, Ppp4r1l-ps, Rapgef2, Serinc1, Specc1, Cep89, Htt, Cd86, Orc3, Mcur1, Niban1, Acer3, Zbed6, Arhgap17, Irag2, Frmd4a, Acad9, Far1, Zfp992,
Cep72, Smarca2, Acrbp, Prkcq, Dcph1, Gm26992, Tns1, Kif13a, Snhg11, Cmtm6, Nf1, Appl2, Dcbld2, Cntn1, Gtf2h2, Atp2c1, Gpr68, Luc7l2, B130006D01Rik, Rasa4, Cfh, Map4k3, Slc40a1, Ctnnd1, Prkca,
Camk2d, Mlxipl, Usp9x, Dennd10, Xk, Zfp395, Cd34, Ing4, Ppip5k2, Nktr, Nlrp3, Fam120a, Arhgap31, Arhgap5, Fat3, Ces5a, Phf14, Gigyf1, Gm14735, Arhgap4, Usp34, Mboat1, Cacna1a, Gm3488, Vps9d1,
Eif2a, Pign, N4bp2l2, Itsn2, Trim30a, P2ry12, Ints6l, Zkscan3, mt-Cytb, Tubgcp5, Dennd1c, Phyhd1, Lrrk1, Star, Gm42927, Thg1l, Gpcpd1, Nfat5, Caps2, H2-T7, Tgfbr1, Asb13, Sec23ip, Gm10134, Casd1,
Disc1, Aig1, Il18, 5730455P16Rik, Wnk1, Lpp, Il1a, Rnf213, Appl1, Ophn1, P2ry13, Rps15a, Rps23-ps1, Cd84, Srrm2, Trappc1, Srp54b, Tlr3, Dock10, Cul1, Gm13722, Slc12a6, Zbtb11, Ppp2r5a, Ankrd17,
Cyb5d2, Zfp512, Nav3, Mbnl1, Ly86, Ilf2, Gm17132, Atp8a2, GM21962, Fcgr2b, Nlrp1c-ps, Dock8, Mylip, Npm1, Stat1, Gpr34, Stard3nl, Gm17131, Wdr31, Ube2d3, Tia1, Capn3, Cdc50a, Bag4, Gnat1
